Organism: Mus musculus
Source: Enrichr library Gene Perturbations from GEO
Set type: genes differentially expressed after knockdown, knockout, mutation or overexpression of the named gene
Resource: http://www.ncbi.nlm.nih.gov/geo/

Up-regulated or higher (261):
Tinag Elmo3 Cd55 Bex1 Tph1 Cpxm2 Hmga2-ps1 Nmbr P2ry6 Cpeb1os1 Tceal7 Cdkn1a 4933431K14Rik Tyw3 Htra4 Myo5a Cadm1 Rpl21-ps10 Klf10 Fgl2 Dnajc24 Ntsr2 Zfta Lrp11 Oscp1
Lingo3 Nupr1 Chd6 Gprc5c Igf1 Lrp2bp Prg4 Tceal8 Gbp10 Hspa1l Cpne2 Scn3b 1700012D01Rik Chad A930003A15Rik Tmem232 H3c14 Ankrd37 Fbxo17 Mup7 Depdc7 Copg2 A630072M18Rik Pnck Sytl2
Slc47a1 Ear12 Slc16a6 3300002P09Rik Nme3 C1qb P4ha1 Tmem47 Ly6g6e Tram2 Cd163 Casr 1110059G02Rik Prkag2 Ankrd1 Xrcc5 Ppp1r27 Junos Arrb1 Fcna Clu Pknox1 Ppargc1a Mamdc2 Tppp
Ift122 Ces2c Ccl9 Cnksr3 Neto2 Fbp2 Pthlh Smim1 Trim16 Nfil3 Atp13a5 3110045C21Rik Hnmt Gamt Lsm10 Tnfrsf12a 2310015K22Rik AU014973 Igf2bp2 Cilp Relb 3110035C09Rik Irf5 P3h4 Spin4
Myh3 Sppl2a Fbln7 Napepld Hoxa4 Prss55 H2bc6 Mss51 D630024D03Rik Qpct Mttp Prmt2 Il12a Scx Rrad Prune2 Rab6b Loxl2 Lgi1 Lrrc14 Myl9 Vash2 Hspa1b Acot1 Golm2
Calhm5 Stbd1 Mkx Serpine1 S100a4 5730414N17Rik Map10 Chchd6 Lrp4 Npnt Tlr5 Ppp1r3d Gbp6 Ar Wnk3 Hectd2os Smarca1 Vgll3 Chrnb1 Tubg2 Morc4 Musk Cdh11 Tmem9 Lonrf1
Rnf135 Kcnq5 Cyfip2 Gem 3300002P13Rik Ptprf Hspa2 Panx1 B230311B06Rik Efhd1 Eda2r Zfp879 Gm9484 Marchf4 Ccdc50 Itpr1 Zic1 Dmkn Gm10643 Gadl1 Siah1b Thbs3 1110046J04Rik Pla2g5 AA407881
Dusp18 Bmp8a Col11a1 Actc1 Ecrg4 H4c2 H3c7 Gpsm2 Pir Arsk Ccdc122 Ppp1r14bl Dse H3c15 Cd27 Mab21l1 Comp Rlf Col8a2 Chrna1 Alg6 Phc1 Kcnf1 Ccl8 Gck
Grem2 Lyve1 Itgbl1 Cfap96 Dkk2 Cpeb2 1700001O22Rik LOC102631981 Srp54b Hsd17b7 Zfp593os Uts2r Nek6 Taf1b 5730419F03Rik Tktl2 Htra1 Wif1 Kcnh2 Medag Zfp516 Zfp467 Lgals3 Ear2 C78344
Olfml3 Sap30 Tlr4 Gm3892 Ccn3 Vasn Hspa1a Casp12 Vasp Sln 2310047K21Rik Mpped2 Ubtd2 Gdf10 Slc15a2 Acsl3 LOC100504841 Rpl31-ps1 Ccl6 LOC100504837 Sik1 Sfrp2 Trp63 A030001D20Rik Srebf1
Tecrl 6720407P12Rik 2310043L19Rik Tmem100 Abi3bp Tmsb15l Tceal3 Ociad2 Foxs1 Kcnu1 Plekho1

Down-regulated or lower (339):
1200015M12Rik, 2610028L16Rik, 3930401B19Rik, 4930417H01Rik, 5830436I19RIK, 6030422H21Rik, 6330531I01Rik, A030001D16Rik, A130040M12Rik, A130071D04Rik, A630081D01Rik, A930018M24Rik, A930026B05Rik, Abhd11, Ablim3, Acaa2, Acad11, Acads, Acadvl, Acat1, Acot13, Acp5, Adig, Adipoq, Afg1l,
AI451458, AI504432, Aifm1, Akna, Alas1, Aldh1a7, Aldh1b1, Aldh5a1, Aldh6a1, Apol6, Apol7c, Aqp1, Arxes2, Aspa, Astx5, Atad3a, Atg10, Atosa, Atp5f1b, Atp5f1d, Atp5mc1, Atp5po, Atpaf1, B3gnt5, Bank1,
Bbof1, BC048679, Bckdha, Bco2, Bdh1, Blk, Blnk, Btla, Ca2, Card10, Card19, Casq2, Cav1, Ccl5, Ccrl2, Cd19, Cd22, Cd37, Cd3d, Cd3g, Cd52, Cd79b, Ces1d, Ces1f, Cfd,
Chchd10, Cidea, Ckmt2, Cluh, Clybl, Cmc2, Coq7, Coq8a, Coro1a, Cox10, Cox6a2, Cox7a1, Cox7a2, Cpt1b, Cs, Csrp3, Cth, Cxcl13, Cxcr4, Cyc1, Cytip, Dbt, Ddn, Ddt, Dgat2,
Dlat, Dnajc15, Dusp26, Echs1, Efcab6, Endog, Ephx2, Erbb3, Esrra, Esyt3, Etfa, Fads6, Fam185a, Fcmr, Fdx1, Fgf1, Fgfbp1, Fh1, Fmc1, Fndc5, Foxred1, Fuom, Gadd45g, Gas2l3, Gas6,
Gatd3a, Gca, Gdpd1, Gfm1, Galt, Gimap4, Gimap6, Gimap8, Glrx, Glrx5, Glycam1, Gm10330, Gm15085, Gm17546, Gm20747, Gm2897, Gm3373, Gm4274, Gm6756, Gm8267, Gnb5, Got1, Got2, Gramd1c, Gstk1,
H2-Aa, H2-DMb2, H2-Oa, H2-Ob, H2-Q6, H2-Q7, Hapln4, Hbb-b1, Hccs, Helz2, Hmgb3, Hsbp1l1, Hvcn1, Icam4, Idh3a, Idh3g, Ifi209, Ifi27l2a, Ifit1, Igkv6-23, Igkv8-30, Iglc2, Iglc3, Igsf8, Il15,
Il20, Il2rg, Il7r, Inppl1, Iqgap2, Iqsec2, Ivd, Kcnc4, Kcng4, Kcnn2, Kdg4, Klrd1, Kyat3, Ldhb, LOC433053, Lrg1, Ltb, Ltbp2, Ly6d, Lynx1, Magix, Mccc1, Mcee, Mcf2l, Mcrip2,
Mdh2, Me3, Mfn1, Mndal, Mppe1, Mpz, Mrm1, Mrpl12, Mrpl4, Mrpl45, Ms4a1, Ms4a4b, Ms4a4c, Msrb2, Mterf2, Mtfp1, Mtres1, Myom3, Ncbp2as2, Nceh1, Ncf4, Ndufa10, Ndufa8, Ndufaf4, Ndufaf5,
Ndufaf6, Ndufb10, Ndufs1, Ndufs8, Ndufv1, Neat1, Ngp, Nherf1, Nipsnap2, Nlrc5, Nme1, Nnat, Hrg, Nrtn, Oplah, Orly, Osbpl1a, Ostm1, Oxct1, P2ry1, Pank1, Paqr4, Paqr9, Pax6os1, Pdha1,
Pdhb, Pdk2, Pfas, Pfkfb3, Phb1, Phyh, Plbd1, Plet1os, Plin5, Pm20d2, Pou2af1, Ppara, Ppif, Ppm1k, Prdx3, Prdx5, Mbp, Prx, Psg28, Psma8, Ptges2, Ptpmt1, Ptpn6, Ptprc, Pxt1,
Pyurf, Qrsl1, Rangrf, Rap1gap2, Rasl2-9, Rhbg, Rnf128, Rps19-ps3, S100a1, S100a8, S100a9, S100b, Scd1, Sco2, Sdhb, Sdhd, Sell, Spp1, Shisa5, Sirt3, Slc15a5, Slc16a1, Slc25a11, Slc25a12, Slc25a34,
Slc25a39, Slc27a1, Slc28a2, Slc36a2, Slc60a1, Slc7a10, Smtn, Smtnl1, Snph, Sod2, Spdye4a, Spib, St14, Suclg1, Tango2, Tdrd5, Tecta, Thap4, Timm44, Tm6sf1, Tmem25, Tmx2, Tnfrsf13b, Tnfrsf13c, Trarg1,
Trav9d-3, Trim30a, Tsku, Tstd3, Ugt8a, Uqcr10, Uqcrc1, Uqcrfs1, Ushbp1, Vegfb, Vopp1, Zfp600, Zfp827, Zfp988

Set: Ppargc1a Deficiency mouse GSE52550 sample 337
Study: GSE52550
